# Axitinib

Organism: Homo sapiens
Source: Enrichr library LINCS L1000 Chem Pert Consensus Sigs
Set type: genes differentially expressed after treatment with a drug or compound
Resource: https://maayanlab.cloud/sigcom-lincs/#/Download

Up-regulated or higher (238):
ABAT, ACTA1, ACTA2, ACTC1, ACTG2, ACTN1, ADCY9, AGT, AHNAK2, AHSP, AIMP2, AKR7A3, ALDOB, AMOTL2, AMZ2, ANXA3, APBB2, ARMCX2, ASNS, ASS1, ATIC, AZGP1, BBOX1, BOP1, BST2,
CA2, CALD1, CAP2, CAV2, CBS, CCDC90B, CCNA2, CCNF, CCT6A, CDA, CDC20, CDKN1A, CDR2L, CELSR2, CFB, CFD, CHAC1, CKB, CKM, CLIC3, CNN1, COL4A5, COPS5, CPNE1, CRYAB,
CSRP1, CTSG, CX3CL1, CXCL12, CXCL13, CYC1, DBN1, DDB2, DES, DLGAP5, DMD, DNAJB2, DSP, ECI1, EEF1A2, EFHD1, ELF5, ENO3, ENPEP, ENTPD1, EPS8L2, FAS, FDXR, FERMT2, FHL2,
FILIP1L, FLNA, FLNC, FOLR1, FSTL3, GABRP, GBP1, GOT1, GPM6B, GPRC5B, GRB10, GYG1, HACD1, HBD, HEPH, HMMR, HOMER1, HPD, HSPA4L, HSPB1, HSPB3, HSPB8, ID1, IER5, IFIT1,
IGF1, IGSF3, IL32, ILK, INTS8, ISG15, JCHAIN, JPT1, KCNMB1, KIF20A, KIF2C, KLC1, KLK10, KLK5, KLK7, KPNA2, KRT14, KRT16, KRT17, KRT18, KRT23, KRT8, LDB3, LGALS1, LMOD1,
LUM, LY75, MAGEA3, MAGEA6, MAOB, MATN2, MICAL2, MOCOS, MRPL12, MSRB2, MT1E, MT1F, MT1G, MT1H, MT1HL1, MXRA5, MYBPC1, MYL1, MYL9, MYLK, NACC2, NES, NHERF1, NMI, NNMT,
NXN, ODC1, OGFOD3, OXTR, PALLD, PBX3, PCCB, PCK2, PDGFA, PDGFC, PDLIM7, PDZK1, PDZK1IP1, PHGDH, PIEZO1, PKP4, PLAAT3, PLK1, PLK2, PLSCR3, PLXNB2, PON2, POSTN, PSAT1, PSRC1,
PSTPIP2, RAB21, RBKS, RBM34, RBP1, RHOD, RMDN1, RND3, RPS27L, RRS1, RTL8C, RUVBL1, RWDD2B, SCUBE2, SERPINB5, SESN1, SLC24A3, SLC38A1, SLC39A4, SLC67A1, SLC7A1, SLC7A5, SLPI, SMARCD3, SMPX,
SMTN, SNCA, SOX9, SPATS2L, STC2, STUB1, SULF1, SVIL, SYNM, TACSTD2, TAGLN, TFF1, TGFB3, TNNC1, TNNT1, TP53I3, TPD52L1, TPM1, TPM2, TPX2, TRIB3, TRIM14, TRIM22, TRIM29, TRIP6,
TRPS1, TTN, TUBA4A, TUBB6, TYMP, VNN1, VPS28, WFDC1, WWC1, XBP1, XPOT, ZMAT3, ZYX

Down-regulated or lower (248):
CSTB, NDP, DEPP1, EGR3, APOD, ZNF432, HS3ST1, SPOCK1, AKR1B10, SCGB1A1, UGDH, CASP2, CALR, NEMP1, BAALC, CEACAM7, MLPH, TMBIM6, TSPAN5, PGD, EIF2AK3, ITPR1, FDPS, GCLC, MAFB,
AKR1C3, RNMT, DHCR24, MMP9, DOCK4, AKR1C2, SERPINB2, HTRA1, BNIP3L, PLAUR, APLP2, PLTP, FCGRT, CCNL1, RPS6KA5, SLC12A2, ICMT, CXCL3, CANX, KCNJ15, EGR2, SCG5, TNFAIP6, TMEM100, CXCL2,
KCNJ2, FADS1, ALDH1A1, GPNMB, DTL, SFTPA2, P4HA1, SQLE, CLEC5A, STEAP1, INHBA, TKT, ASPH, WFDC2, CD99, CES1, G6PD, GANAB, MSMO1, TBX2, E2F2, CEACAM6, IL13RA2, USP7, GSTA4,
ACP6, TMEM123, SERINC5, SPRY2, SRPX2, TXNRD1, ALDH3A1, BBX, HSD11B1, INSIG1, SFTPB, TMEM41B, CYB5A, KLF4, DHFR, TXNIP, AGR2, RCBTB2, XPO7, PPIF, TIPARP, SLC39A8, SQSTM1, AQP9, CLGN,
NRN1, FGFR1, DUSP4, EFHC2, IL6, TPPP3, FMOD, CCL20, GOLPH3L, RP2, CPM, SPARCL1, MUC5B, BPIFA1, SOD2, NPC2, ARL4C, FUCA1, MAOA, CTSK, ETV1, DUSP6, HILPDA, TGFBI, LPAR1,
AKR1C1, GALNT1, GK, CYP1B1, NDRG1, EBP, SLC20A1, NRP1, MUC4, LPXN, RTN1, HELLS, CXCL5, PCSK1, PPARG, NPC1, SFRP4, HMOX1, SLC15A2, NRIP3, ST3GAL5, CHST1, NR3C1, CEMIP, SC5D,
DNMBP, GNPDA1, FTH1, CEACAM5, GSR, ADAM9, HMGCR, RNASE1, IDI1, AMPD3, TMEM230, PFKL, M6PR, PPP1R15A, GLUL, NDNF, ENO2, IL7R, NR0B1, FDFT1, LZTFL1, PSAP, EPS8, TRIB2, UCHL1,
INA, HK2, PTGES, BNIP3, GABRA2, THBD, HOPX, CDC25A, NAMPT, MEOX2, GNG11, DAZAP2, CXCL8, IER3, ANO1, SMAD3, QPCT, MAGT1, BCL6, ADM, HLA-DQA1, NQO1, MARCO, IFI16, ACAT2,
CPD, SNAP25, SCD, GBE1, CXCL1, KDM3A, CD46, HMGCS1, CCL2, LCK, SLC16A6, SHOX2, SPRY1, PTGS2, SMAD7, GALNT12, GPC3, IL1R1, GPX2, IL11, ADGRG2, NMB, IL1B, COLEC12, SFTPC,
MMP1, EFNB2, ADORA2B, CTSD, KLHL24, SPP1, CD9, TFPI, ANO3, KRT13, EMP1, EPHX1, TPSAB1, CLDND1, TMEM97, TNFAIP3, ALDOC, DCK, CTSL, CD52, ELOVL5, OPN3, ABCC1
